Organism: Homo sapiens
Source: BioGRID ORCS
Library: Toronto Knockout version 3 (TKOv3) (CRISPRn, knockout, Cas9)
Format: Pool, positive selection
Genes scored: 17811
Analysis: Quantitative genetic interaction (qGI) method (Chan, 2022)
Hit criterion: Score.1 (Differential score) > 0.0 AND Score.2 (FDR) < 0.1
Study: Chan K (2022), PMID 36597481

Hits (1):
- ACE2 (angiotensin converting enzyme 2): Differential score 2.61

Screen: Increased resistance to virus in HEK293-ACE2-TMPRSS2, Virus: SARS-CoV-2/SB3-TYAGNC 2.0 MOI
A genome-wide CRISPR screen was carried out to select for host factors required for SARS-CoV-2 cytotoxicity. Positive hits were identified using a modified quantitative genetic interaction (qGI) scoring method.  None of the identified gene hits selected by SARS-CoV-2 exposure were identified as essential fitness genes in the accompanying cell-essential CRISPR screen in the same cell line. (Virus exposure for 12 days at MOI = 2.0.)
Cells: HEK293-ACE2-TMPRSS2 (Embryonic Kidney Cell Line)
Setup: Virus Exposure, 12 Days, Virus: SARS-CoV-2/SB3-TYAGNC 2.0 MOI
Phenotype: response to virus
